Organism: Homo sapiens
Source: Enrichr library LINCS L1000 Chem Pert Consensus Sigs
Set type: genes differentially expressed after treatment with a drug or compound
Resource: https://maayanlab.cloud/sigcom-lincs/#/Download

Up-regulated or higher (241):
HBD, GOLM1, SPON2, NINJ2, SHMT2, PTS, REV1, SLCO3A1, SEC24A, TRIM8, ASPN, IL6, CLEC3B, SIX2, PCLAF, MT1E, LPCAT1, MTRR, RGS10, MXRA5, PDE2A, SNAI2, ATP2A3, DCLK1, MXRA8,
LYPLA1, MTHFD2, TAF9, STK10, MT1F, GLRX2, LAMP5, ASPH, TMEM176A, RABGGTB, TXNDC9, ISYNA1, ZFAND1, FKBP9, PLIN2, AMDHD2, PAM16, RTN1, NOLC1, PRR5, EIF5B, LPAR1, CNIH1, UROD, SUPV3L1,
GCLM, XPOT, ARMCX2, INHBE, ENPP1, APIP, GTPBP8, GRK5, NDUFB5, IMP4, FUT1, TRPS1, CAMK2N1, CA2, EEF1E1, PPIF, TMEM223, COL3A1, CCN3, CTH, ABCC5, HMOX1, COL6A1, SCRG1, CHN1,
LRP8, STC2, EIF4EBP1, CAVIN3, VEGFA, SELENOP, PRMT3, ANK2, RBM34, CCDC86, TRIB3, GDF15, EVI2A, HILPDA, DUT, SLC2A1, PELO, XBP1, AKAP12, DUSP7, MRPS15, CHN2, ARG2, FBLN2, NPY1R,
SOBP, GATA2, TPBG, RAB33A, BAG2, S100P, TYMS, COL6A2, ADCY9, FIS1, CXCL14, BGN, RAPGEF5, TMEM176B, HOXC10, DLK1, ANPEP, TIMM9, SAMSN1, MRPL15, LSM5, PAK1IP1, FST, CXCL2, RGS5,
PLAAT3, ECI1, TMEM45A, DUSP6, ATP6V1C1, TGDS, PCDH17, KDELR3, PWP1, NDUFAF4, ANGPTL2, SLC25A32, HAPLN1, TMEM126B, GALNT6, DNAJA3, PCK2, HSPA8, ANAPC10, REXO2, DNAJB9, ASS1, ENPEP, CDC20, TMEM165,
CBS, COMMD8, ASNS, WSB1, CTSK, SLC39A14, AEBP1, NNMT, UCP2, CYCS, HOXB2, RTN2, MOCOS, SEC31A, HOXC6, ANAPC13, EVA1B, PPARG, SLC20A1, DRC8, MT1M, MRPL13, PITX1, PDCD10, JCHAIN,
CEP170, FRZB, MYC, CDKN1B, PCSK5, MCM6, MDK, PFN2, ABHD3, PIGB, VCAM1, NUDT9, CD55, FABP5, SLC16A1, IGFBP4, COL16A1, SRM, PTP4A3, BANK1, SAR1B, CPVL, MRPS30, PLXND1, TCEA1,
AKR7A3, PHGDH, PYCR1, CP, RALB, PSAT1, LYZ, COL8A2, TMEM267, CHAC1, LY96, CDKN2A, IGFBP5, STAB1, PTN, NAA40, MMP11, DNALI1, SEC24D, C1D, PTPRD, UCK2, HSPA13, PSPH, PLCXD1,
CLGN, PLVAP, RBFA, GOLT1B, PTX3, A2M, TNFAIP6, RWDD1, MUC5AC, DNAJB14, SLC2A10, RYBP, DDIT3, INSR, SNAPC5, ENOPH1

Down-regulated or lower (247):
LY75, MALL, RRAS, ATP1A1, FOLR1, CHMP2A, AUTS2, RASGRP1, IRS2, ANXA2, LYPD1, CLU, TMC5, QPCT, SAP18, SERPINB6, APLP2, BCL11B, RIPK4, CRYBG1, MYO6, CEACAM6, BTG3, HOPX, TBX2,
ADH1B, GCH1, FERMT2, CNR1, GZMB, PRKCH, SLCO1B3, DPEP1, CYP4B1, ZNF274, C7, ALOX5AP, FGFR3, FMO2, ITM2A, GADD45B, FERMT1, EMP1, TYRP1, ALDH1A3, TCIM, ZNF185, YPEL5, NDRG1, ECM1,
ITGB1BP1, MFAP3L, RAB25, F2R, TACSTD2, TACC1, TLR4, EXPH5, TNFSF13, DNAJB1, PRMT1, EBP, FGF9, RAB11FIP1, SORBS1, TRIM16, ATP10B, GALNT12, CD9, EMP2, MYLIP, RNF167, EPHB2, PDZK1IP1, HMGCR,
ATP6V1B2, IL17RA, LRP4, ELF3, DEFB1, GPRC5A, CCND2, STAP2, MAMLD1, SLC6A14, IGSF3, LSS, PKIG, ERAP2, KCTD12, LCP1, FBP1, SLC1A1, FILIP1L, MYO5C, TSPAN8, CLCA2, FABP7, DMD, GDE1,
ABLIM1, LY6D, KIF14, LTA4H, S100A7, ASB9, ERG28, KLK10, SORL1, PRKCA, FDPS, CYBB, MAL, MSMO1, KRT13, NSDHL, HPGD, PALMD, ANKRD28, CXADR, CASP10, LPIN1, MEIS1, GRAMD1C, TARBP1,
EMX2, PTGER4, HSD11B1, IL18, TNFAIP3, GBP2, ALCAM, CLIC3, MAGEA11, WIF1, TUFT1, MMP12, CDC42EP3, PCDH9, PLBD1, ACSL1, GNAI1, LGR5, COX6B1, PTCH1, IGFBP2, BCHE, PEA15, UBL5, SMARCD2,
CYP51A1, EPB41L2, DPYD, KYNU, CHIT1, ITK, FHL1, S100A12, AKT3, DCT, TENT5A, S100A8, CASP7, SRC, PFKL, ALDH1A1, GJA1, GPM6A, ADAMTS1, HSPB1, CES1, LCN2, CCNG1, LBH, PPL,
FAM171A1, HP, ELOVL5, RASA4, FLG, MREG, IVL, CMTM6, SCD, FNBP1L, DHRS3, SCEL, CLDN1, SPINT2, APOL3, AGR2, HMGCS1, MID1, RAB15, PLIN3, CAV1, ALDH3B2, POF1B, CST3, S100A10,
CSRP2, NRN1, IL2RG, RNF43, PNMA2, TUBA1A, SGK1, PGD, NRCAM, NFATC3, KLK11, OS9, IDI1, SFTPD, DKK1, CEACAM5, CTSS, NEBL, HSPA1A, SFTPA2, SESN1, TPM4, POLD4, ID4, AK4,
YME1L1, TMX4, LYST, NSG1, ACP6, DACH1, EHD3, PFKFB3, NOTCH2, PCP4, PRKD3, NR3C1, TKTL1, TARP, MMP7, FASTKD5, GSTP1, S100A9, CNN1, VCL, FLNA, KANK2

Gene list: Triclosan
